OTSSP167
Homo sapiens, Harmonizome dataset DeepCoverMOA Drug Mechanisms of Action

Link: https://pubchem.ncbi.nlm.nih.gov/compound/135398499
Set type: drug perturbation
Association: gene-small molecule associations by differential expression of gene following small molecule perturbation
Measurement: protein expression by mass spectrometry

High expression (99):
KLHL23 TP53 F5 ST13 HIRIP3 PRG4 H2AC18 CPN1 AXL PCBD1 MAGEA2 TMUB1 FN1 VTN F2 METRN APOE SH3TC2 IGFBP3 RNASE4 ITGB1 HIPK2 ARHGEF37 FAM199X TSPAN3
DNAH1 NUCKS1 PLEK TCIRG1 QSOX1 TIMP3 RAB40C DTD1 RPP25 AOC1 H2AC21 PTPRF CES2 IGFBP5 CCDC158 PHPT1 USP48 PTPRS PSMC1 HMGA2 ATP13A2 PXN TMPO HAL MYL9
COL1A2 CARHSP1 B4GALT2 DNM1 TAGLN COL14A1 THBS1 TSSC4 TMEM184C ATN1 FAT2 HNRNPU TRANK1 BCL7C CKM PAH HDGF HBA1 EPS15L1 CASP10 PCBD2 CCND3 TRHDE CEP68 TPST2
SSNA1 QTRT1 ALS2CL LAMA5 SLC6A8 CARD8 LRP1 PTDSS1 TMEM94 LPCAT1 TDRD6 GUK1 EPDR1 TCOF1 PPP1R14B FHIT GALNT14 KDELR2 NMRK1 SLC44A2 RFLNB H1-4 HACD3 BRD9

Low expression (99):
SCLT1 PLEKHH1 TMEM242 MIEF2 NSA2 MCL1 ANKRD39 ZFAND6 DUSP6 CDKN1A GMNN FBXO5 ZFAND5 PPP1R15B RNF26 MT2A SOCS6 JPT1 GEM ZFP36L2 HOXB7 MTMR4 ITGA1 VWA1 ARL6IP1
ZNF627 PSRC1 ATXN7L3B SYTL3 ODC1 ZRANB1 ARL4A AREG ZNF428 TGIF1 CDCA7 FEM1C PCLAF FAM110A APPBP2 HMGCS1 CDC34 CDC20 TIMM17A POLDIP3 CDCA4 FRRS1 RBM18 NR1D1 CDC25B
DIPK1B PRAME STK17A FYTTD1 FOXO3 BTG3 GPANK1 RFWD3 PTTG1 RNF111 BACH1 CNOT8 STYK1 PRELID3B SGCB ANKEF1 ZNF518A HNRNPA1 SESN2 REST GATA2 NAGS B4GALT5 TMUB2 CDC6
SOX4 UBR5 IER5L UBL5 SLC25A29 NEU1 STC2 RIN1 BUB1 KIF18B TRIM44 SHQ1 KLHL13 ZFP36L1 SLC25A28 KBTBD7 YY1AP1 ZNF791 CDR2 DZIP3 PDE4B SCD C5orf34 DDX56
